Organism: Homo sapiens
Source: Enrichr library LINCS L1000 Chem Pert
Set type: genes differentially expressed after treatment with a drug or compound
Resource: https://clue.io/

Up-regulated or higher (40):
- BAZ2A (bromodomain adjacent to zinc finger domain 2A)
- CA12 (carbonic anhydrase 12)
- APOBR (apolipoprotein B receptor)
- NTRK2 (neurotrophic receptor tyrosine kinase 2)
- CTBP2 (C-terminal binding protein 2)
- CHRDL1 (chordin like 1)
- TMEM230 (transmembrane protein 230)
- GMNN (geminin DNA replication inhibitor)
- MSH6 (mutS homolog 6)
- DSG2 (desmoglein 2)
- CBFA2T2 (CBFA2/RUNX1 partner transcriptional co-repressor 2)
- C6orf47 (chromosome 6 open reading frame 47)
- FAM174B (family with sequence similarity 174 member B)
- DNAJC9 (DnaJ heat shock protein family (Hsp40) member C9)
- CLN8 (CLN8 transmembrane ER and ERGIC protein)
- HTR5A (5-hydroxytryptamine receptor 5A)
- CDC14B (cell division cycle 14B)
- CIZ1 (CDKN1A interacting zinc finger protein 1)
- ADH5 (alcohol dehydrogenase 5 (class III), chi polypeptide)
- DIMT1 (DIM1 rRNA methyltransferase and ribosome maturation factor)
- CR2 (complement C3d receptor 2)
- CASQ2 (calsequestrin 2)
- NAXD (NAD(P)HX dehydratase)
- CDK2 (cyclin dependent kinase 2)
- ATP2B1 (ATPase plasma membrane Ca2+ transporting 1)
- EP400 (E1A binding protein p400)
- RPL39L (ribosomal protein L39 like)
- FBXO11 (F-box protein 11)
- PCNX4 (pecanex 4)
- CLTA (clathrin light chain A)
- CLPX (caseinolytic mitochondrial matrix peptidase chaperone subunit X)
- APMAP (adipocyte plasma membrane associated protein)
- SPP1 (secreted phosphoprotein 1)
- CHMP2B (charged multivesicular body protein 2B)
- ABL1 (ABL proto-oncogene 1, non-receptor tyrosine kinase)
- CFAP45 (cilia and flagella associated protein 45)
- HLA-DRA (major histocompatibility complex, class II, DR alpha)
- ARHGAP28 (Rho GTPase activating protein 28)
- DNAJB4 (DnaJ heat shock protein family (Hsp40) member B4)
- NOTCH1 (notch receptor 1)

Down-regulated or lower (24):
- ABHD2 (abhydrolase domain containing 2, acylglycerol lipase)
- ACSBG1 (acyl-CoA synthetase bubblegum family member 1)
- ACTB (actin beta)
- ATXN2 (ataxin 2)
- CAPNS1 (calpain small subunit 1)
- CAPRIN1 (cell cycle associated protein 1)
- CCDC25 (coiled-coil domain containing 25)
- CDC16 (cell division cycle 16)
- CDKL5 (cyclin dependent kinase like 5)
- CES3 (carboxylesterase 3)
- COL5A1 (collagen type V alpha 1 chain)
- COMT (catechol-O-methyltransferase)
- DAXX (death domain associated protein)
- EPB41L1 (erythrocyte membrane protein band 4.1 like 1)
- FGFR3 (fibroblast growth factor receptor 3)
- GRK3 (G protein-coupled receptor kinase 3)
- HESX1 (HESX homeobox 1)
- IQGAP1 (IQ motif containing GTPase activating protein 1)
- LAGE3 (L antigen family member 3)
- MELK (maternal embryonic leucine zipper kinase)
- ODR4 (odr-4 GPCR localization factor homolog)
- P4HA2 (prolyl 4-hydroxylase subunit alpha 2)
- PSME2 (proteasome activator subunit 2)
- TRAM2 (translocation associated membrane protein 2)

Gene list: CPC011 VCAP 24H-carvedilol-10.0
